# LIVF001-012

Organism: Homo sapiens
Source: Harmonizome dataset LINCS L1000 CMAP Chemical Perturbation Consensus Signatures
Set type: small molecule perturbation
Association: gene-small molecule associations by differential expression of gene following small molecule perturbation
Measurement: gene expression by L1000 assay

Increased expression (257):
SLC37A4, VAV3, IDE, BPHL, RAB31, SPAG4, HACD3, PCNA, AXIN1, DNMT3A, IKBKB, NQO2, RAC2, SERPINB7, STUB1, MAP3K1, RAB4A, CPAP, ATG10, NME4, CNN1, TGFBR1, MSRB1, ROBO4, UTP18,
TIPARP, INTS7, ENOSF1, NME1, RHBDF2, CXCL11, PLOD2, HDGFL3, PRL, GIT2, VIL1, IARS2, GCHFR, STON1, FCHSD2, ASB9, ZC3H7B, THSD7A, POP1, ZDHHC6, PSG9, IQSEC3, TM4SF20, RAB11A, YEATS4,
SLC5A7, ADAM20, VPS26C, ATOX1, KDM4D, ZBED4, DDX25, WNT16, COCH, SPART, TMEM74B, KCTD20, TPI1, ZNF280B, COX17, RNF126P1, DRICH1, CALCR, WDR6, TGM2, RNF7, ACSF2, HCN4, POLR3F, CDC42,
KCNC3, HCLS1, TOM1L1, ADARB1, HACD1, LINC00652, MUC13, FER, DNPH1, ATF6B, UCHL5, LIMD1, KRT33A, HOXB9, PPP1R14D, UBA5, BICD2, FGFR4, ANXA3, SBNO1, FPR3, BAG2, THOC7, FGD6, AZI2,
RSAD1, RFXAP, EFEMP1, KANSL3, COXFA4L2, DST, CBLL1, HBE1, PLEKHO1, CCDC68, PCOLCE2, KRT33B, UEVLD, EDEM1, CST8, KCTD3, GALK2, SAC3D1, NTAQ1, DSP, NDUFC1, PDCD6IP, SUMO3, ATP10B, MRPL16,
C1QTNF1, RHOBTB1, HEBP2, PALLD, SMTN, KYNU, CLK3, TSPAN14, SYNM, PHB1, MED4, TMEM100, TFDP2, INO80D, YRDC, BYSL, GRAMD4, XPNPEP2, KPNA5, TRAF3, WASF1, PGAP6, INVS, ZBTB16, MPZ,
FSHB, CTSZ, SNCG, ACKR2, GRSF1, PLA2G5, SRBD1, CCL18, TPMT, PHB2, BMP5, KIF3C, METAP1, DLD, CYB561D2, NFE2L2, RAB23, SNRNP25, RAB11FIP2, ERCC8, FSTL3, MYCNOS, IFRD2, TNPO1, STAC,
RHOF, CYP2R1, MKKS, AOX1, CR1, LCE2B, CDHR5, SLCO4A1, HEPH, KCTD12, SLC22A2, ASPH, TUFM, SPOP, IL37, NSD3, ABCG2, EMX1, TAOK3, PSORS1C1, PAFAH2, USP24, TULP2, GNMT, CDSN,
ADIPOR1, NCS1, SLC39A4, SCD, CACYBP, RABL6, SMYD2, SPARC, CDH17, RHOQ, NIT2, CCL13, RGN, TMPRSS15, CRIM1, VEGFB, EXOC2, SSX3, TFRC, ZNF668, CYFIP2, CUL9, ATP5MC1, CEP290, KCNA3,
CXCR6, NAGLU, TMEM135, KLF15, CD7, FKRP, NRTN, CLCN5, SERPINA7, SLC6A20, MICA, FBXO22, SCAMP3, GUCY2C, ENTPD7, GEMIN7, NHLRC2, LACTB2, HIVEP1, URI1, RPS27L, ZDHHC4, RPL39L, CLCN2, CHD1L,
SEMA4G, TBX1, SNX11, MTARC2, MLF2, SH2D3A, INTS14

Decreased expression (280):
TNFRSF21, ABCC5, HAT1, CDC20, ITGB1BP1, DNAJA3, ZNF587, RNF167, ZNF264, HADHA, ECM1, RNASE1, RASA1, B2M, TOX4, ELAPOR1, RAB15, DIAPH2, HSD17B11, ENPP1, CACNG3, NRGN, CDIP1, ELOVL1, P4HTM,
SPAG16, EPHA4, CHMP4A, NTS, PROM1, FLRT2, MYOM2, AMOT, YTHDC1, EMC3, MB, SOBP, RPL36AL, LRRC31, TSR2, FBXW12, ZNF419, LMAN2, TCTN1, KCNS3, SLC16A7, PRKCQ, RNF146, ALPG, PRKACB,
L1TD1, ZFYVE9, EXPH5, ADRA2A, NUDCD3, SCGB2A1, CACNA2D2, RAB22A, PPP1R13B, TBC1D8, CRYM, BBX, RTF2, EPHB6, SLC22A17, AQP1, BCAS1, CLU, ZNF232, GNAZ, CTAGE9, MAP3K7, EPHX1, MEF2C, WNT5A,
TMT1A, DHDDS, POU5F1B, CDH8, BUD23, SERPINA1, CHST1, KCNJ2, DGLUCY, GUCY1A1, RPS6KA5, ENTPD2, TCF7, MAP7, RPS16, DLK1, PPIG, LDLRAD4, ERGIC3, STIP1, WDR91, NALF1, ALCAM, POU5F1P3, RPS13,
PAIP2B, RPL37, MYH1, ZNF611, TM9SF3, NCOA4, TSPYL4, NDST3, RPS11, LNPEP, ZNF835, JUN, ANO3, PTCH1, PCDHB13, PIP4K2C, FOXL2, TUBB4A, DAD1, TLE4, PIN4, DCAF11, FAM184A, PTPN18, STXBP5L,
EEF1A2, SLC25A11, MR1, SMPDL3B, ADAMTS3, CAND2, STYXL1, RRAS2, XRCC1, AKAP8, ZNF132, RPA4, PTPRN2, PCYOX1L, RRAD, PCMTD2, CAPN9, LDB2, RNF44, GABRP, SSB, GYG2, HEXB, IFNAR2, GTF2H3,
SNW1, BAG5, TRIT1, SLC2A10, THYN1, NANOG, TNFSF11, ADRA1D, KCNJ4, MUTYH, SGTA, VPS41, SCGN, FBLN5, MYL6B, NPY1R, CHD8, DIP2A, SERPINA6, JAM3, OS9, H2BC9, CHMP6, HNRNPU, WNT11,
GPR22, GDF3, GP6, FBXW11, MSN, SHROOM2, HMGB3, NRIP2, PTK7, HNRNPC, PDE1B, SNHG14, TECPR2, TUBBP5, MACROH2A2, TOR3A, ARFGEF1, OSGEP, ZC4H2, RPS27, LRRC17, GAREM1, LANCL2, TMPRSS11E, DENND2B,
FRZB, SCFD1, SEZ6L2, H2BC12, BIN1, LOC730101, R3HDM2, CDK19, PARP2, PIGK, NOVA1, NDUFS6, ACACB, MMP7, ACTA1, DYNC2H1, CCNT1, MAGOH, ZC2HC1C, BACE1, TRDN, PKP4, GCC2, FAF2, HERC4,
ALPK1, LRPAP1, CLDN3, PCDHGB5, NKX2-2, IER2, MEOX2, DUSP7, YJU2B, THAP4, DIO2, USP2, C5orf15, ENO3, ETFDH, MIIP, PENK, CHN2, NAT2, DRC9, DPPA4, R3HDM1, TOGARAM1, NACAD, THY1,
ADGRG2, PIGT, TERT, MFGE8, CHIA, PPIEL, NPY5R, FOXJ2, ZBTB7C, TSHZ2, UFSP2, GSTM5, SDF4, MYH2, RAB11B, NUCB2, RPL27A, TPST1, FOS, TTLL7, ABHD6, DLG4, LCAT, MCCC1, GNB1,
ARHGAP44, TCAP, CNMD, HAUS2, BARD1
